Organism: Homo sapiens
Source: Enrichr library LINCS L1000 Chem Pert
Set type: genes differentially expressed after treatment with a drug or compound
Resource: https://clue.io/

Up-regulated or higher (108):
- ABI2 (abl interactor 2)
- ACOT9 (acyl-CoA thioesterase 9)
- ADGRB1 (adhesion G protein-coupled receptor B1)
- AFF1 (ALF transcription elongation factor 1)
- AKAP13 (A-kinase anchoring protein 13)
- AKIRIN2-AS1
- AKR1A1 (aldo-keto reductase family 1 member A1)
- ALDOB (aldolase, fructose-bisphosphate B)
- ALOX5AP (arachidonate 5-lipoxygenase activating protein)
- ANK2 (ankyrin 2)
- ARHGAP25 (Rho GTPase activating protein 25)
- ARHGEF4 (Rho guanine nucleotide exchange factor 4)
- ATF7IP (activating transcription factor 7 interacting protein)
- ATP2B3 (ATPase plasma membrane Ca2+ transporting 3)
- BAHD1 (bromo adjacent homology domain containing 1)
- BCL2 (BCL2 apoptosis regulator)
- BID (BH3 interacting domain death agonist)
- BMP7 (bone morphogenetic protein 7)
- BMP8B (bone morphogenetic protein 8b)
- BNC1 (basonuclin zinc finger protein 1)
- C6orf62 (chromosome 6 open reading frame 62)
- CALU (calumenin)
- CAND1 (cullin associated and neddylation dissociated 1)
- CAPN10 (calpain 10)
- CAPN3 (calpain 3)
- CASKIN2 (CASK interacting protein 2)
- CCR1 (C-C motif chemokine receptor 1)
- CDHR1 (cadherin related family member 1)
- CDK10 (cyclin dependent kinase 10)
- CENPN (centromere protein N)
- CEP57 (centrosomal protein 57)
- CLDN11 (claudin 11)
- CLN8 (CLN8 transmembrane ER and ERGIC protein)
- CSTF1 (cleavage stimulation factor subunit 1)
- DHRS9 (dehydrogenase/reductase 9)
- DHX9 (DExH-box helicase 9)
- DLG4 (discs large MAGUK scaffold protein 4)
- DNMT3L (DNA methyltransferase 3 like)
- DUSP3 (dual specificity phosphatase 3)
- DUSP7 (dual specificity phosphatase 7)
- ECEL1 (endothelin converting enzyme like 1)
- EDA (ectodysplasin A)
- EGFR (epidermal growth factor receptor)
- ERG (ETS transcription factor ERG)
- ERGIC3 (ERGIC and golgi 3)
- ERLIN1 (ER lipid raft associated 1)
- FOXJ3 (forkhead box J3)
- GABRP (gamma-aminobutyric acid type A receptor subunit pi)
- GNG5 (G protein subunit gamma 5)
- GOLPH3 (golgi phosphoprotein 3)
- GTSE1 (G2 and S-phase expressed 1)
- GUF1 (GTP binding elongation factor GUF1)
- GYG2 (glycogenin 2)
- H4C1 (H4 clustered histone 1)
- HES1 (hes family bHLH transcription factor 1)
- HESX1 (HESX homeobox 1)
- HUS1 (HUS1 checkpoint clamp component)
- IFRD1 (interferon related developmental regulator 1)
- IGFBP1 (insulin like growth factor binding protein 1)
- IGFBP2 (insulin like growth factor binding protein 2)
- IGHA1 (immunoglobulin heavy constant alpha 1)
- INO80B (INO80 complex subunit B)
- ITM2B (integral membrane protein 2B)
- KCNC3 (potassium voltage-gated channel subfamily C member 3)
- KCNJ12 (potassium inwardly rectifying channel subfamily J member 12)
- KCNJ5 (potassium inwardly rectifying channel subfamily J member 5)
- KHDC1L (KH domain containing 1 like)
- KIF20A (kinesin family member 20A)
- KRIT1 (KRIT1 ankyrin repeat containing)
- LBR (lamin B receptor)
- MAP1A (microtubule associated protein 1A)
- MAP4K5 (mitogen-activated protein kinase kinase kinase kinase 5)
- MARCKS (myristoylated alanine rich protein kinase C substrate)
- MKNK1 (MAPK interacting serine/threonine kinase 1)
- NOX4 (NADPH oxidase 4)
- OLFML2B (olfactomedin like 2B)
- OR7C1 (olfactory receptor family 7 subfamily C member 1)
- OSBPL7 (oxysterol binding protein like 7)
- PANK3 (pantothenate kinase 3)
- PAWR (pro-apoptotic WT1 regulator)
- PGGHG (protein-glucosylgalactosylhydroxylysine glucosidase)
- PLP2 (proteolipid protein 2)
- PNOC (prepronociceptin)
- RAD54L2 (RAD54 like 2)
- RC3H2 (ring finger and CCCH-type domains 2)
- RETREG2 (reticulophagy regulator family member 2)
- REX1BD (required for excision 1-B domain containing)
- RGS9 (regulator of G protein signaling 9)
- RPS16 (ribosomal protein S16)
- RPS6KB1 (ribosomal protein S6 kinase B1)
- SHTN1 (shootin 1)
- SPICE1 (spindle and centriole associated protein 1)
- SPP1 (secreted phosphoprotein 1)
- SPR (sepiapterin reductase)
- SYK (spleen associated tyrosine kinase)
- TBC1D16 (TBC1 domain family member 16)
- TCAF1 (TRPM8 channel associated factor 1)
- TMEM258 (transmembrane protein 258)
- TPI1 (triosephosphate isomerase 1)
- TRIM38 (tripartite motif containing 38)
- WWC2 (WW and C2 domain containing 2)
- ZNF787 (zinc finger protein 787)
- ZNF79 (zinc finger protein 79)
- ZNF839 (zinc finger protein 839)
- ZNHIT3 (zinc finger HIT-type containing 3)
- ZNHIT6 (zinc finger HIT-type containing 6)
- ZSCAN12 (zinc finger and SCAN domain containing 12)
- ZYX (zyxin)

Down-regulated or lower (159):
ABHD17A, ACAA1, ACOT7, ACTG1, ADGRE5, AIM2, ALDH9A1, ALDOA, AMPD3, ANKRA2, ANKRD36BP2, AOX1, APBA2, AQP5, ASIC3, ATF4, ATF5, ATP1B1, ATP2B1, ATP2B3, ATP6V0E1, ATRAID, BAD, BCKDHB, BECN1,
BTD, BZW1, C2, C2CD2L, CADM1, CAPN1, CARTPT, CASKIN2, CASP2, CATSPERZ, CCL4, CD80, CDC14B, CDC16, CDK13, CDK3, CDKN1A, CDKN2A, CEBPA, CENPC, CEP350, CEP83, CETN3, CFAP410, CFLAR,
CHIC2, CHRNA5, CLEC1B, CLTB, CMA1, CNGB1, CNIH1, CNOT4, CNOT6, COL4A6, CPE, CPED1, CPNE3, CRCT1, CRIPT, CST6, CTNNAL1, CTNND1, CTRB2, CTSD, CYLD, CYP4A11, DAXX, DDX5, DFFB,
DKC1, DOK1, DOK4, DPY19L2P2, EAF2, EIF2B2, ELAVL1, EML3, ENOPH1, ENPP1, EPRS1, ESRRA, ETNK1, EVA1B, EXTL1, F7, FAM120A, FBXL18, FBXL2, FCMR, FGF18, FGF2, FGFR2, FKBP15, FOXM1,
FYN, GABBR1, GATA1, GMNN, GNA11, GRB14, GRIA3, GRIN1, GRK3, H2BC8, HDAC6, HFE, HOOK1, IARS2, ICA1, IDS, IGF2BP2, INPP1, ITGB2, JADE2, KCNMA1, KLHL21, LAMP5, LDAH, LINC00574,
LSM14A, MAMLD1, MAPKAPK5-AS1, MRNIP, MRPS2, NAXD, NOS2, NRIP1, PIK3C2B, PIK3R3, PIN1, PPP1CA, PPP2R3C, PYGL, RASGRP2, RB1, RFC2, SCP2, SGCB, SLC25A13, SMAD3, STEAP1B, STMN1, STX4, TENT5C,
TERT, TLE1, TMEM109, TSPAN4, UBE3C, VPS51, WASHC3, ZNF329, ZSCAN5A

Set: CPC006 HT115 6H-prostaglandin a1-1.0
